CPC006 U937 6H-BRD-K19295594-11.1
Homo sapiens, Enrichr library LINCS L1000 Chem Pert

Set type: genes differentially expressed after treatment with a drug or compound
Resource: https://clue.io/

Up-regulated or higher (98):
- CRY2 (cryptochrome circadian regulator 2)
- CYP51A1 (cytochrome P450 family 51 subfamily A member 1)
- ALDH7A1 (aldehyde dehydrogenase 7 family member A1)
- CACNG5 (calcium voltage-gated channel auxiliary subunit gamma 5)
- ANXA2P2 (annexin A2 pseudogene 2)
- KIF5C (kinesin family member 5C)
- LILRA6 (leukocyte immunoglobulin like receptor A6)
- MFNG (MFNG O-fucosylpeptide 3-beta-N-acetylglucosaminyltransferase)
- APMAP (adipocyte plasma membrane associated protein)
- ABCD3 (ATP binding cassette subfamily D member 3)
- SLC19A4P (solute carrier family 19 member 4, pseudogene)
- MGRN1 (mahogunin ring finger 1)
- RFNG (RFNG O-fucosylpeptide 3-beta-N-acetylglucosaminyltransferase)
- DTX2 (deltex E3 ubiquitin ligase 2)
- HLF (HLF transcription factor, PAR bZIP family member)
- CRTC3 (CREB regulated transcription coactivator 3)
- ECPAS (Ecm29 proteasome adaptor and scaffold)
- LILRA5 (leukocyte immunoglobulin like receptor A5)
- CACNG4 (calcium voltage-gated channel auxiliary subunit gamma 4)
- ABR (ABR activator of RhoGEF and GTPase)
- ATP2B1 (ATPase plasma membrane Ca2+ transporting 1)
- DAPK1 (death associated protein kinase 1)
- TCOF1 (treacle ribosome biogenesis factor 1)
- CALU (calumenin)
- NR1H2 (nuclear receptor subfamily 1 group H member 2)
- NPAS2 (neuronal PAS domain protein 2)
- DKFZP434A062 (uncharacterized LOC26102)
- RFC2 (replication factor C subunit 2)
- AASS (aminoadipate-semialdehyde synthase)
- ABCA5 (ATP binding cassette subfamily A member 5)
- HLA-DRA (major histocompatibility complex, class II, DR alpha)
- KLHL26 (kelch like family member 26)
- NSDHL (NAD(P) dependent 3-beta-hydroxysteroid dehydrogenase NSDHL)
- FBXL12 (F-box and leucine rich repeat protein 12)
- FAM153A (family with sequence similarity 153 member A)
- CELSR3 (cadherin EGF LAG seven-pass G-type receptor 3)
- CCDC6 (coiled-coil domain containing 6)
- ADH5 (alcohol dehydrogenase 5 (class III), chi polypeptide)
- NOX4 (NADPH oxidase 4)
- LAMP2 (lysosome associated membrane protein 2)
- NALF2 (NALCN channel auxiliary factor 2)
- RGS9 (regulator of G protein signaling 9)
- ERLIN1 (ER lipid raft associated 1)
- P2RY14 (purinergic receptor P2Y14)
- ASRGL1 (asparaginase and isoaspartyl peptidase 1)
- DCAF10 (DDB1 and CUL4 associated factor 10)
- ANP32A (acidic nuclear phosphoprotein 32 family member A)
- LEPR (leptin receptor)
- STX1A (syntaxin 1A)
- ARHGEF3 (Rho guanine nucleotide exchange factor 3)
- CRYZ (crystallin zeta)
- MPZL1 (myelin protein zero like 1)
- LONP2 (lon peptidase 2, peroxisomal)
- RBM15B (RNA binding motif protein 15B)
- TLE6 (TLE family member 6, subcortical maternal complex member)
- AGPAT1 (1-acylglycerol-3-phosphate O-acyltransferase 1)
- PPARG (peroxisome proliferator activated receptor gamma)
- ADAM10 (ADAM metallopeptidase domain 10)
- ATF4 (activating transcription factor 4)
- TCP11L1 (t-complex 11 like 1)
- GRID2 (glutamate ionotropic receptor delta type subunit 2)
- APOC1 (apolipoprotein C1)
- CD40 (CD40 molecule)
- CXCR5 (C-X-C motif chemokine receptor 5)
- SMYD3 (SET and MYND domain containing 3)
- CDHR1 (cadherin related family member 1)
- BTBD2 (BTB domain containing 2)
- ELAC2 (elaC ribonuclease Z 2)
- KXD1 (KxDL motif containing 1)
- ENPP1 (ectonucleotide pyrophosphatase/phosphodiesterase 1)
- NALF1 (NALCN channel auxiliary factor 1)
- FAM149B1 (family with sequence similarity 149 member B1)
- CCDC81 (coiled-coil domain containing 81)
- IMPDH1 (inosine monophosphate dehydrogenase 1)
- C2CD5 (C2 calcium dependent domain containing 5)
- CDC14B (cell division cycle 14B)
- AP3S2 (adaptor related protein complex 3 subunit sigma 2)
- TRIM13 (tripartite motif containing 13)
- JUN (Jun proto-oncogene, AP-1 transcription factor subunit)
- TBC1D1 (TBC1 domain family member 1)
- CDH3 (cadherin 3)
- CRIM1 (cysteine rich transmembrane BMP regulator 1)
- TMEM230 (transmembrane protein 230)
- IDUA (alpha-L-iduronidase)
- AP1S1 (adaptor related protein complex 1 subunit sigma 1)
- TFAP2A (transcription factor AP-2 alpha)
- DRD2 (dopamine receptor D2)
- MSRA (methionine sulfoxide reductase A)
- CHRNA9 (cholinergic receptor nicotinic alpha 9 subunit)
- VWA7 (von Willebrand factor A domain containing 7)
- CCL25 (C-C motif chemokine ligand 25)
- MAIP1 (matrix AAA peptidase interacting protein 1)
- OR1D2 (olfactory receptor family 1 subfamily D member 2)
- PPP2R5D (protein phosphatase 2 regulatory subunit B'delta)
- CEP76 (centrosomal protein 76)
- TCF12 (transcription factor 12)
- UCP3 (uncoupling protein 3)
- SLC27A3 (solute carrier family 27 member 3)

Down-regulated or lower (53):
- ABCF1 (ATP binding cassette subfamily F member 1)
- ADA (adenosine deaminase)
- ADAMTS2 (ADAM metallopeptidase with thrombospondin type 1 motif 2)
- AKR1C1 (aldo-keto reductase family 1 member C1)
- ALDH9A1 (aldehyde dehydrogenase 9 family member A1)
- ANKLE2 (ankyrin repeat and LEM domain containing 2)
- API5 (apoptosis inhibitor 5)
- ARFGEF1 (ARF guanine nucleotide exchange factor 1)
- ATG9A (autophagy related 9A)
- ATXN7L1 (ataxin 7 like 1)
- BCLAF1 (BCL2 associated transcription factor 1)
- BGN (biglycan)
- BMP8B (bone morphogenetic protein 8b)
- BPESC1 (blepharophimosis, epicanthus inversus and ptosis candidate 1)
- BSPRY (B-box and SPRY domain containing)
- CALM1 (calmodulin 1)
- CBLB (Cbl proto-oncogene B)
- CD84 (CD84 molecule)
- CDK10 (cyclin dependent kinase 10)
- CDK6 (cyclin dependent kinase 6)
- CENPC (centromere protein C)
- CEP57 (centrosomal protein 57)
- CHMP6 (charged multivesicular body protein 6)
- CLEC16A (C-type lectin domain containing 16A)
- CTSD (cathepsin D)
- DICER1 (dicer 1, ribonuclease III)
- ECEL1 (endothelin converting enzyme like 1)
- EML3 (EMAP like 3)
- GNAT1 (G protein subunit alpha transducin 1)
- HAUS6 (HAUS augmin like complex subunit 6)
- HFE (homeostatic iron regulator)
- HMG20B (high mobility group 20B)
- HOXD10 (homeobox D10)
- HSP90B1 (heat shock protein 90 beta family member 1)
- HSPH1 (heat shock protein family H (Hsp110) member 1)
- IGHM (immunoglobulin heavy constant mu)
- IL21R (interleukin 21 receptor)
- LPGAT1 (lysophosphatidylglycerol acyltransferase 1)
- MACF1 (microtubule actin crosslinking factor 1)
- MELK (maternal embryonic leucine zipper kinase)
- MTCL1 (microtubule crosslinking factor 1)
- NHLRC2 (NHL repeat containing 2)
- NREP (neuronal regeneration related protein)
- NRIP3 (nuclear receptor interacting protein 3)
- PCM1 (pericentriolar material 1)
- PHGDH (phosphoglycerate dehydrogenase)
- RC3H2 (ring finger and CCCH-type domains 2)
- RFX5 (regulatory factor X5)
- SPDL1 (spindle apparatus coiled-coil protein 1)
- TNFRSF4 (TNF receptor superfamily member 4)
- TRIM38 (tripartite motif containing 38)
- TSPAN6 (tetraspanin 6)
- ZNF586 (zinc finger protein 586)
